Organism: Homo sapiens
Source: Enrichr library LINCS L1000 Chem Pert
Set type: genes differentially expressed after treatment with a drug or compound
Resource: https://clue.io/

Up-regulated or higher (130):
- AASS (aminoadipate-semialdehyde synthase)
- ABR (ABR activator of RhoGEF and GTPase)
- ACAA2 (acetyl-CoA acyltransferase 2)
- ACD (ACD shelterin complex subunit and telomerase recruitment factor)
- ACTG1 (actin gamma 1)
- ADAM17 (ADAM metallopeptidase domain 17)
- ADH5 (alcohol dehydrogenase 5 (class III), chi polypeptide)
- AGK (acylglycerol kinase)
- ANK1 (ankyrin 1)
- ANXA2P2 (annexin A2 pseudogene 2)
- ARHGAP12 (Rho GTPase activating protein 12)
- BICD2 (BICD cargo adaptor 2)
- CAD (carbamoyl-phosphate synthetase 2, aspartate transcarbamylase, and dihydroorotase)
- CALU (calumenin)
- CAPN10 (calpain 10)
- CCL25 (C-C motif chemokine ligand 25)
- CCNB1 (cyclin B1)
- CCND2 (cyclin D2)
- CDK6 (cyclin dependent kinase 6)
- CEP76 (centrosomal protein 76)
- CFAP68 (cilia and flagella associated protein 68)
- CHMP4A (charged multivesicular body protein 4A)
- CLN8 (CLN8 transmembrane ER and ERGIC protein)
- CMAS (cytidine monophosphate N-acetylneuraminic acid synthetase)
- COPZ1 (coat protein complex I subunit zeta 1)
- CUL4B (cullin 4B)
- CYLD (CYLD lysine 63 deubiquitinase)
- CYP2E1 (cytochrome P450 family 2 subfamily E member 1)
- CYP2W1 (cytochrome P450 family 2 subfamily W member 1)
- DAPK1 (death associated protein kinase 1)
- DCAF11 (DDB1 and CUL4 associated factor 11)
- DDX31 (DEAD-box helicase 31)
- DICER1 (dicer 1, ribonuclease III)
- DNMT1 (DNA methyltransferase 1)
- DTNA (dystrobrevin alpha)
- DTX2 (deltex E3 ubiquitin ligase 2)
- EI24 (EI24 autophagy associated transmembrane protein)
- FN1 (fibronectin 1)
- FOXC2 (forkhead box C2)
- GUF1 (GTP binding elongation factor GUF1)
- HACL2 (2-hydroxyacyl-CoA lyase 2)
- HAVCR1 (hepatitis A virus cellular receptor 1)
- HIGD1B (HIG1 hypoxia inducible domain family member 1B)
- HIGD2A (HIG1 hypoxia inducible domain family member 2A)
- HMGA2 (high mobility group AT-hook 2)
- HNRNPM (heterogeneous nuclear ribonucleoprotein M)
- HOMER2 (homer scaffold protein 2)
- HSP90B1 (heat shock protein 90 beta family member 1)
- HSPA1L (heat shock protein family A (Hsp70) member 1 like)
- HSPH1 (heat shock protein family H (Hsp110) member 1)
- HTR5A (5-hydroxytryptamine receptor 5A)
- HUS1 (HUS1 checkpoint clamp component)
- IDUA (alpha-L-iduronidase)
- IER3IP1 (immediate early response 3 interacting protein 1)
- IFNW1 (interferon omega 1)
- IGHM (immunoglobulin heavy constant mu)
- IL12A (interleukin 12A)
- IL17RC (interleukin 17 receptor C)
- INF2 (inverted formin 2)
- INTS9 (integrator complex subunit 9)
- INVS (inversin)
- ITGB5 (integrin subunit beta 5)
- ITPR1 (inositol 1,4,5-trisphosphate receptor type 1)
- KDM4B (lysine demethylase 4B)
- KDM5B (lysine demethylase 5B)
- LAMB4 (laminin subunit beta 4)
- LDLRAP1 (low density lipoprotein receptor adaptor protein 1)
- LIN7A (lin-7 cell polarity scaffold A)
- LOC145678
- MAB21L1 (mab-21 like 1)
- MAGOHB (mago homolog B, exon junction complex subunit)
- MEAK7 (MTOR associated protein MEAK7)
- MELK (maternal embryonic leucine zipper kinase)
- MOCS2 (molybdenum cofactor synthesis 2)
- MPP3 (MAGUK p55 scaffold protein 3)
- NOX1 (NADPH oxidase 1)
- NOX4 (NADPH oxidase 4)
- NQO2 (N-ribosyldihydronicotinamide:quinone dehydrogenase 2)
- NR0B2 (nuclear receptor subfamily 0 group B member 2)
- NR3C1 (nuclear receptor subfamily 3 group C member 1)
- NR4A2 (nuclear receptor subfamily 4 group A member 2)
- NR4A3 (nuclear receptor subfamily 4 group A member 3)
- NRXN3 (neurexin 3)
- NSUN6 (NOP2/Sun RNA methyltransferase 6)
- NTRK2 (neurotrophic receptor tyrosine kinase 2)
- NTRK3 (neurotrophic receptor tyrosine kinase 3)
- OGFRL1 (opioid growth factor receptor like 1)
- OGT (O-linked N-acetylglucosamine (GlcNAc) transferase)
- PGGT1B (protein geranylgeranyltransferase type I subunit beta)
- PIH1D1 (PIH1 domain containing 1)
- PIP4K2A (phosphatidylinositol-5-phosphate 4-kinase type 2 alpha)
- PKLR (pyruvate kinase L/R)
- PLSCR2 (phospholipid scramblase 2)
- PLXNB2 (plexin B2)
- PNP (purine nucleoside phosphorylase)
- PRDM2 (PR/SET domain 2)
- PRR14 (proline rich 14)
- PTK2B (protein tyrosine kinase 2 beta)
- PTMA (prothymosin alpha)
- PTPRJ (protein tyrosine phosphatase receptor type J)
- PWP1 (PWP1 homolog, endonuclein)
- RASGRP2 (RAS guanyl releasing protein 2)
- RGS9 (regulator of G protein signaling 9)
- RNF34 (ring finger protein 34)
- RPA1 (replication protein A1)
- RREB1 (ras responsive element binding protein 1)
- RTN3 (reticulon 3)
- SFRP1 (secreted frizzled related protein 1)
- SIGLEC8 (sialic acid binding Ig like lectin 8)
- SLC27A3 (solute carrier family 27 member 3)
- SLC29A1 (solute carrier family 29 member 1 (Augustine blood group))
- SPICE1 (spindle and centriole associated protein 1)
- TADA3 (transcriptional adaptor 3)
- TAF1A (TATA-box binding protein associated factor, RNA polymerase I subunit A)
- TANC2 (tetratricopeptide repeat, ankyrin repeat and coiled-coil containing 2)
- TAX1BP1 (Tax1 binding protein 1)
- TBC1D1 (TBC1 domain family member 1)
- TCP10L (t-complex 10 like)
- THOC2 (THO complex subunit 2)
- TLE4 (TLE family member 4, transcriptional corepressor)
- TLL2 (tolloid like 2)
- TM9SF1 (transmembrane 9 superfamily member 1)
- UCP3 (uncoupling protein 3)
- UGCG (UDP-glucose ceramide glucosyltransferase)
- WFDC8 (WAP four-disulfide core domain 8)
- WWOX (WW domain containing oxidoreductase)
- XBP1 (X-box binding protein 1)
- YIF1B (Yip1 interacting factor homolog B, membrane trafficking protein)
- ZNF821 (zinc finger protein 821)
- ZNF83 (zinc finger protein 83)

Down-regulated or lower (80):
- CAPRIN1 (cell cycle associated protein 1)
- BAHD1 (bromo adjacent homology domain containing 1)
- CHTOP (chromatin target of PRMT1)
- HLA-DMA (major histocompatibility complex, class II, DM alpha)
- SIRAL2 (SIR2 antiphage like 2)
- AP2S1 (adaptor related protein complex 2 subunit sigma 1)
- ICAM3 (intercellular adhesion molecule 3)
- ABRAXAS2 (abraxas 2, BRISC complex subunit)
- ATP5PD (ATP synthase peripheral stalk subunit d)
- CLSTN1 (calsyntenin 1)
- CARMIL1 (capping protein regulator and myosin 1 linker 1)
- ADAMTS2 (ADAM metallopeptidase with thrombospondin type 1 motif 2)
- FAM114A2 (family with sequence similarity 114 member A2)
- TMCO1 (transmembrane and coiled-coil domains 1)
- DDR1 (discoidin domain receptor tyrosine kinase 1)
- CHMP6 (charged multivesicular body protein 6)
- ATXN7L1 (ataxin 7 like 1)
- OXCT1 (3-oxoacid CoA-transferase 1)
- BCL2 (BCL2 apoptosis regulator)
- HDAC6 (histone deacetylase 6)
- CDC25A (cell division cycle 25A)
- ANXA11 (annexin A11)
- DAG1 (dystroglycan 1)
- HADHB (hydroxyacyl-CoA dehydrogenase trifunctional multienzyme complex subunit beta)
- RAB27A (RAB27A, member RAS oncogene family)
- PIK3R4 (phosphoinositide-3-kinase regulatory subunit 4)
- C2orf72 (chromosome 2 open reading frame 72)
- GNAS (GNAS complex locus)
- CYB5R4 (cytochrome b5 reductase 4)
- NCK2 (NCK adaptor protein 2)
- ARPP19 (cAMP regulated phosphoprotein 19)
- CA4 (carbonic anhydrase 4)
- FERMT2 (FERM domain containing kindlin 2)
- CAPRIN2 (caprin family member 2)
- ADCY2 (adenylate cyclase 2)
- GCNT3 (glucosaminyl (N-acetyl) transferase 3, mucin type)
- EED (embryonic ectoderm development)
- C2 (complement C2)
- ATF4 (activating transcription factor 4)
- FEV (FEV transcription factor, ETS family member)
- AP3S2 (adaptor related protein complex 3 subunit sigma 2)
- CASP2 (caspase 2)
- CYP21A2 (cytochrome P450 family 21 subfamily A member 2)
- CHI3L1 (chitinase 3 like 1)
- ARTN (artemin)
- FPGT (fucose-1-phosphate guanylyltransferase)
- CCN2 (cellular communication network factor 2)
- DYNLL1 (dynein light chain LC8-type 1)
- CDC7 (cell division cycle 7)
- GABRA4 (gamma-aminobutyric acid type A receptor subunit alpha4)
- ABHD2 (abhydrolase domain containing 2, acylglycerol lipase)
- BICC1 (BicC family RNA binding protein 1)
- RAB11FIP2 (RAB11 family interacting protein 2)
- MUC1 (mucin 1, cell surface associated)
- ABCG1 (ATP binding cassette subfamily G member 1)
- PLXND1 (plexin D1)
- ABCF1 (ATP binding cassette subfamily F member 1)
- ESRRA (estrogen related receptor alpha)
- BCL7A (BAF chromatin remodeling complex subunit BCL7A)
- HTATSF1 (HIV-1 Tat specific factor 1)
- IGFBP1 (insulin like growth factor binding protein 1)
- BEND5 (BEN domain containing 5)
- C6orf62 (chromosome 6 open reading frame 62)
- ARHGAP25 (Rho GTPase activating protein 25)
- ARID1A (AT-rich interaction domain 1A)
- CHRNE (cholinergic receptor nicotinic epsilon subunit)
- CYP1A1 (cytochrome P450 family 1 subfamily A member 1)
- CCR1 (C-C motif chemokine receptor 1)
- ACAT1 (acetyl-CoA acetyltransferase 1)
- CMPK1 (cytidine/uridine monophosphate kinase 1)
- ATP6V0C (ATPase H+ transporting V0 subunit c)
- ASMT (acetylserotonin O-methyltransferase)
- ERG (ETS transcription factor ERG)
- CNTLN (centlein)
- CPNE3 (copine 3)
- SHTN1 (shootin 1)
- GATA3 (GATA binding protein 3)
- ETV6 (ETS variant transcription factor 6)
- CCDC93 (CCC complex scaffolding subunit CCDC93)
- ARHGAP35 (Rho GTPase activating protein 35)

Gene set: CPC010 HEPG2 6H-BRD-A18725729-10.0
